Gene list: LJP005 HEPG2 24H-TWS-119-10
Species: Homo sapiens
Database: Enrichr library LINCS L1000 Chem Pert
Set type: genes differentially expressed after treatment with a drug or compound
Resource: https://clue.io/

Up-regulated or higher (61):
- AKAP12 (A-kinase anchoring protein 12)
- AREG (amphiregulin)
- ASCC3 (activating signal cointegrator 1 complex subunit 3)
- ASPH (aspartate beta-hydroxylase)
- CD55 (CD55 molecule (Cromer blood group))
- COL4A5 (collagen type IV alpha 5 chain)
- CORO1C (coronin 1C)
- CTSZ (cathepsin Z)
- CYTL1 (cytokine like 1)
- DARS1 (aspartyl-tRNA synthetase 1)
- DDX21 (DExD-box helicase 21)
- DUSP6 (dual specificity phosphatase 6)
- EGR1 (early growth response 1)
- ELL2 (elongation factor for RNA polymerase II 2)
- EPHA2 (EPH receptor A2)
- F2RL1 (F2R like trypsin receptor 1)
- FHL2 (four and a half LIM domains 2)
- FOSL1 (FOS like 1, AP-1 transcription factor subunit)
- GBP2 (guanylate binding protein 2)
- GOLGA8A (golgin A8 family member A)
- GSN (gelsolin)
- H2AC6 (H2A clustered histone 6)
- IDS (iduronate 2-sulfatase)
- IER3 (immediate early response 3)
- IGF1R (insulin like growth factor 1 receptor)
- INPP1 (inositol polyphosphate-1-phosphatase)
- JMJD6 (jumonji domain containing 6, arginine demethylase and lysine hydroxylase)
- KRT18 (keratin 18)
- LRP10 (LDL receptor related protein 10)
- LRRFIP1 (LRR binding FLII interacting protein 1)
- MCL1 (MCL1 apoptosis regulator, BCL2 family member)
- MEIS2 (Meis homeobox 2)
- MET (MET proto-oncogene, receptor tyrosine kinase)
- MMP1 (matrix metallopeptidase 1)
- MT1E (metallothionein 1E)
- MTDH (metadherin)
- NACC2 (NACC family member 2)
- NOS3 (nitric oxide synthase 3)
- PDLIM5 (PDZ and LIM domain 5)
- PIEZO2 (piezo type mechanosensitive ion channel component 2)
- RNASET2 (ribonuclease T2)
- SAT1 (spermidine/spermine N1-acetyltransferase 1)
- SEC14L1 (SEC14 like lipid binding 1)
- SERPINB1 (serpin family B member 1)
- SLC25A32 (solute carrier family 25 member 32)
- SLC35F2 (solute carrier family 35 member F2)
- SON (SON DNA and RNA binding protein)
- SOX4 (SRY-box transcription factor 4)
- SYNCRIP (synaptotagmin binding cytoplasmic RNA interacting protein)
- TAF1D (TATA-box binding protein associated factor, RNA polymerase I subunit D)
- TENT5A (terminal nucleotidyltransferase 5A)
- TGFBR2 (transforming growth factor beta receptor 2)
- TGM2 (transglutaminase 2)
- TIAM1 (TIAM Rac1 associated GEF 1)
- TIMP1 (TIMP metallopeptidase inhibitor 1)
- TM4SF1 (transmembrane 4 L six family member 1)
- TOMM34 (translocase of outer mitochondrial membrane 34)
- TOP1 (DNA topoisomerase I)
- TRIB1 (tribbles pseudokinase 1)
- TSC22D1 (TSC22 domain family member 1)
- ZC3H15 (zinc finger CCCH-type containing 15)

Down-regulated or lower (107):
- TYMS (thymidylate synthetase)
- MAD2L1 (mitotic arrest deficient 2 like 1)
- CEBPA (CCAAT enhancer binding protein alpha)
- CENPA (centromere protein A)
- PCLAF (PCNA clamp associated factor)
- CDH1 (cadherin 1)
- HMOX1 (heme oxygenase 1)
- NEB (nebulin)
- JCHAIN (joining chain of multimeric IgA and IgM)
- CENPU (centromere protein U)
- MB (myoglobin)
- COL3A1 (collagen type III alpha 1 chain)
- CDC25B (cell division cycle 25B)
- KLHDC2 (kelch domain containing 2)
- CENPF (centromere protein F)
- TPX2 (TPX2 microtubule nucleation factor)
- LTF (lactotransferrin)
- PBX1 (PBX homeobox 1)
- SPARC (secreted protein acidic and cysteine rich)
- H2AX (H2A.X variant histone)
- TMSB15A (thymosin beta 15A)
- CD99 (CD99 molecule (Xg blood group))
- CCNA2 (cyclin A2)
- CEP15 (centrosomal protein 15)
- CDH11 (cadherin 11)
- C1R (complement C1r)
- MCM6 (minichromosome maintenance complex component 6)
- NREP (neuronal regeneration related protein)
- MKI67 (marker of proliferation Ki-67)
- GATA3 (GATA binding protein 3)
- DLGAP5 (DLG associated protein 5)
- TRMT5 (tRNA methyltransferase 5)
- COL5A2 (collagen type V alpha 2 chain)
- HADH (hydroxyacyl-CoA dehydrogenase)
- KIF11 (kinesin family member 11)
- FAM111A (FAM111 trypsin like peptidase A)
- TPM1 (tropomyosin 1)
- HELLS (helicase, lymphoid specific)
- IGHD (immunoglobulin heavy constant delta)
- IGL (immunoglobulin lambda locus)
- BARD1 (BRCA1 associated RING domain 1)
- IGFBP2 (insulin like growth factor binding protein 2)
- RACGAP1 (Rac GTPase activating protein 1)
- DDAH2 (DDAH family member 2, ADMA-independent)
- TTN (titin)
- RRM2 (ribonucleotide reductase regulatory subunit M2)
- SERPINB9 (serpin family B member 9)
- TOP2A (DNA topoisomerase II alpha)
- ASPM (assembly factor for spindle microtubules)
- CDK1 (cyclin dependent kinase 1)
- H2AZ2 (H2A.Z variant histone 2)
- ATAD2 (ATPase family AAA domain containing 2)
- FADS2 (fatty acid desaturase 2)
- STMN1 (stathmin 1)
- DTL (denticleless E3 ubiquitin protein ligase adapter)
- BNIP3L (BCL2 interacting protein 3 like)
- PHYH (phytanoyl-CoA 2-hydroxylase)
- IMPA2 (inositol monophosphatase 2)
- MELK (maternal embryonic leucine zipper kinase)
- FSTL1 (follistatin like 1)
- UBE2C (ubiquitin conjugating enzyme E2 C)
- BCL11A (BCL11 transcription factor A)
- DCN (decorin)
- IDH2 (isocitrate dehydrogenase (NADP(+)) 2)
- COL1A1 (collagen type I alpha 1 chain)
- DHFR (dihydrofolate reductase)
- FANCG (FA complementation group G)
- GGH (gamma-glutamyl hydrolase)
- SNRPB (small nuclear ribonucleoprotein polypeptides B and B1)
- MAGED1 (MAGE family member D1)
- THY1 (Thy-1 cell surface antigen)
- ZWINT (ZW10 interacting kinetochore protein)
- DPYSL2 (dihydropyrimidinase like 2)
- PRC1 (protein regulator of cytokinesis 1)
- GINS1 (GINS complex subunit 1)
- EFNA1 (ephrin A1)
- GALNT3 (polypeptide N-acetylgalactosaminyltransferase 3)
- CCL5 (C-C motif chemokine ligand 5)
- MCM5 (minichromosome maintenance complex component 5)
- C1S (complement C1s)
- CYP26B1 (cytochrome P450 family 26 subfamily B member 1)
- CKS1B (CDC28 protein kinase regulatory subunit 1B)
- WNT5A (Wnt family member 5A)
- HMGB2 (high mobility group box 2)
- BIRC5 (baculoviral IAP repeat containing 5)
- NUSAP1 (nucleolar and spindle associated protein 1)
- DAPK1 (death associated protein kinase 1)
- LUM (lumican)
- ID1 (inhibitor of DNA binding 1)
- CDKN3 (cyclin dependent kinase inhibitor 3)
- PCNA (proliferating cell nuclear antigen)
- NELL2 (neural EGFL like 2)
- SATB1 (SATB homeobox 1)
- ID3 (inhibitor of DNA binding 3)
- EZH2 (enhancer of zeste 2 polycomb repressive complex 2 subunit)
- IDI1 (isopentenyl-diphosphate delta isomerase 1)
- CCNF (cyclin F)
- RAD51AP1 (RAD51 associated protein 1)
- FADS1 (fatty acid desaturase 1)
- HBB (hemoglobin subunit beta)
- COL1A2 (collagen type I alpha 2 chain)
- ACTN2 (actinin alpha 2)
- SPINT2 (serine peptidase inhibitor, Kunitz type 2)
- FABP7 (fatty acid binding protein 7)
- YKT6 (YKT6 vesicular SNARE protein)
- MCM2 (minichromosome maintenance complex component 2)
- SLN (sarcolipin)
